# leukemia inhibitory factor (LIF) cytokine GDS4388 mcf7:117

Organism: Homo sapiens
Source: Enrichr library MCF7 Perturbations from GEO
Set type: genes differentially expressed in MCF7 cells after a perturbation
Resource: http://www.ncbi.nlm.nih.gov/geo/

Up-regulated or higher (359):
LPAR6, CR1L, ADAMTS3, IER5L, CISH, PPM1E, FREM2, KRT80, LMNB1, IER3, SGK1, SUSD5, ELF3, SERPINA3, BCOR, ST7-AS1, BHLHE40, PELI2, NBEA, FAT1, LOC440982, IL9, LOC100287426, LOC100287807, LOC100996263,
VAV1, LOC729088, MROCKI, WNT5A, FGF7P6, LOC100506979, TMEM185B, LOC338620, LOC100509635, PMAIP1, LOC729570, LONRF2, JUNB, LOC648556, LOC100272216, ZDBF2, CLIC3, BOD1L1, SIN3A, MYCBP2, EPHA7, SNAI2, ZNF204P, BFSP1, P3H4,
CRISPLD1, HLX, LOC100507525, MAFF, IRS2, KBTBD11, FAM185A, VMP1, CYP26A1, CEBPD, CCN2, LOC100506019, C9orf152, ZNF426, ZNF521, H3C2, IL20, EYA1, ALG10B, SERPINB1, LOC284242, AHRR, MSMB, TSLP, ZNF532,
DTX3L, ETV2, GRAMD1C, C11orf96, NOTCH2, ZNF404, PRRC2C, PTGER2, JUN, PHACTR3, LOC257396, LPP-AS2, LOC729218, LCOR, FGG, CD300LD-AS1, EGR3, NOCT, IL10RA, KIAA0040, CORT, MPPED2, TBC1D12, DNAI7, USP6NL,
STIM2, ANKRD36B, TMEM150C, APCDD1, CEP135, SACK1B, MN1, SOX9, RND1, IER2, ZNF750, DNER, SLC4A7, LOC100133660, CCT6B, ATF3, ERO1B, BICRAL, GK5, TRRAP, LRG1, NFKBIZ, PLK2, ZBTB24, CITED2,
CLDN4, DOK7, LAMB1, LOC100507265, FBXW8, BCL6, DPP3, H2AC11, OR5K1, LOC401317, IER5, ADAMTS1, MIDEAS, FAM222A-AS1, ENO1-AS1, CDC42EP5, VAT1L, TMC4, ATG16L1, SLC25A21, EXOC6B, ARNT2, HES1, EFNA1, LOC642980,
CRACD, LOC100288985, ARMH4, NEXN, AMOTL2, THBS1, PSCA, MUCL1, TPR, ID2, IRF1, PLTP, CUX1, SNHG20, RGS16, HSPA2, LOC642817, DUSP5, DCAF4L1, C1orf53, SP5, BPTF, CFAP418, FOSB, ALMS1-IT1,
RNF217, DUSP4, ONECUT2, SOCS3, PGAP1, LOC100506935, GRAMD4, ZFP36, PHEX-AS1, ARHGAP32, KLF6, RPRD2, MISO1, C2CD4A, EGR1, LOC100506827, PRR20A, SERPINB9, MYO5A, TNFSF9, LOC100507455, PCNX1, SLC25A25, SMG1, LOC100509139,
LOC100506847, HNRNPUL2, DMXL1, BIRC6, PCDHA6, LOC101927159, SHPRH, H3C1, FGFBP3, TMEM100, SALL1, SLC16A4, PLEKHM3, NFAT5, SOCS2, SMIM3, MIR21, NRIP1, MTM1, ADM, SPRY2, EPPK1, HELZ, HCAR3, LHX8,
FHOD3, TULP4, LOC101927990, CRIM1, CPO, RHOBTB1, AREG, MRPL19, ARAF, PCDHB14, CSRNP1, SOX3, TNRC6B, BCL10, EP300, EGR2, EHHADH, GBP3, LIN54, NNT-AS1, SYBU, CPEB4, PLAT, RASGRP1, PCDHB10,
ARHGAP11A, EDN1, DUSP6, ETS2, GATAD2B, SOWAHC, PRR23D2, ADRB1, EDEM1, MYC, H2BC8, CAMKMT, REV3L, LRP1B, DEPP1, LOC283357, PIM3, FAM110C, ANKRD36, ID1, APOBEC3B, SLC9A3, LOC100506090, KLF10, RESF1,
PHLPP1, TRPS1, PSD3, NCOA7, IRS1, LOC285627, FLNC, HOOK3, PGBD3, ITPRIP, ZNF808, S100A9, ANKRD22, CCDC68, LOC101927416, LOC101928333, ZNF205-AS1, LRBA, CARD8-AS1, ATP6V0A4, LOC100506966, CCNL1, RND2, TMEM255A, SHISA2,
TMEM35A, BATF, LOC100190986, RNF182, LOC100506325, SERAC1, NR4A2, LOC100288092, NRTN, CTSO, SLC6A14, TMCC3, BTG2, ZNF613, CTSZ, EOGT, ATL1, CCZ1B, PRR15, LOC283075, BCL3, C19orf81, ZNF608, MCL1, LOC100288282,
SPOCK1, HMCN1, C1orf226, C12orf56, PHLDA1, GADD45G, CCDC89, TNFSF10, AGO2, LOC100130856, PRKDC, RFX7, GUSBP15, SALL3, ZNF663P, ZFP69B, VCAN, H2BC4, CCN1, PRTFDC1, NAMPT, ERICH5, SPIDR, COXFA4L3, SPEN,
FOS, CD14, CLDN23, RAPH1, GADD45B, SIPA1L1, IRF2BPL, LINGO1, UBL7-DT

Down-regulated or lower (241):
ACCS, ACSF2, AHSA2P, ALK, AMT, AMY2B, ANKLE1, ANKRD13D, ANKRD34A, APOL5, ASB12, ATP5F1C, AVPR1B, AZGP1, BPIFA2, BSND, C1orf105, C4BPA, CASC11, CBX8, CCDC154, CCDC17, CCDC78, CCDC9B, CCNT1,
CCNT2-AS1, CCT6A3P, CD1C, CDH10, CDKN2A-AS1, CDRT15L2, CERCAM, CFHR4, CHAT, CHGA, CLEC18A, CLK1, CLUHP3, CNGA4, CPT1C, CPZ, CSNK2B, CTRB2, CXorf51A, DACT3-AS1, DCAF6, DDIT4, DDIT4L, DEFB118, DKK4,
DLEU7-AS1, DLG3-AS1, DPEP3, DPP10-AS1, DRC12, DSCR4, DUSP26, EED, ENTREP1, ERP27, EVX1, FAT2, FBN3, FIGLA, GABBR1, GABRR3, GAGE12I, GGT5, GNG11, GOLGA8B, GPR37L1, GSG1L, GUCA2B, GUSB, H2BC15,
HAAO, HERC2P9, HLA-DQB2, HLA-DRB1, HNRNPU, HPN, HS3ST2, IGFBPL1, IL19, INKA2-AS1, KCNMB3, KHDC4, KIAA1328, KIFC2, KIR3DL3, KRTAP10-12, LAT2, LEAP2, LHFPL3, LHX4-AS1, LIF, LIMS2, LINC00847, LINC00951, LINC01119,
LINC01187, LMTK1, LOC100128737, LOC100128751, LOC100129104, LOC100130744, LOC100131510, LOC100131532, LOC100270804, LOC100286909, LOC100287621, LOC100287927, LOC100288152, LOC100293559, LOC100505554, LOC100505906, LOC100505928, LOC100506088, LOC100506267, LOC100506368, LOC100506526, LOC100507516, LOC102724508, LOC149373, LOC153684,
LOC157931, LOC283270, LOC284798, LOC284865, LOC284898, LOC285500, LOC285638, LOC339807, LOC400568, LOC440792, LOC642776, LRRC3, LRRC75A, LRTM2, MARCO, MGC10814, MIR30C2, MNDA, MOGAT1, MRGPRX2, MS4A8, MT-ATP6, MT-CO1, MT-CO2, MT-CO3,
MT-ND2, MT-ND4, MT-ND6, MYH13, NAGS, NAT8B, NBPF8, NDUFB8, NEURL2, NGF, NLRP8, NOS2, NOXRED1, NUTM2B, OR1A1, OR2A4, OR8D2, P2RX3, P2RX5, PEX5L-AS2, PGGHG, PGLYRP1, PHETA2, PIP5KL1, PLIN1,
PNCK, POLL, PSKH2, PSMG3-AS1, PTH1R, RAMP2, RBAKDN, RBP7, REG1CP, RIMBP3C, RNF139-DT, RPS24, RSRP1, S100A2, SAG, SCN3B, SELL, SEMA3B, SH3PXD2A-AS1, SLC16A8, SLC25A2, SLC25A25-AS1, SMIM5, SNHG12, SNHG3,
SNORA17B, SP7, SPANXA1, SPATA31H1, SPRR4, SRMS, STARD8, STARD9, STH, TAC3, TAGLN3, TBC1D21, TCP11, TDRD12, TEC, TGM1, THUMPD3-AS1, TMEM190, TNFRSF13C, TNFRSF14, TRIM48, TRMT13, TTTY11, TUBB7P, TXNIP,
UPK3B, VENTX, WNT1, XAGE-4, ZBED8, ZBTB32, ZNF239, ZNF420, ZNF541, ZNF57, ZNF572, ZNF691, ZNF767P, ZNF780A, ZNRF4, ZP2

Study: GDS4388
